Benidipine
Homo sapiens, Enrichr library LINCS L1000 Chem Pert Consensus Sigs

Set type: genes differentially expressed after treatment with a drug or compound
Resource: https://maayanlab.cloud/sigcom-lincs/#/Download

Up-regulated or higher (243):
BBX, NUPR1, CYP4B1, GALNT14, MMP14, ENPP1, CADM1, MBOAT2, PLEKHA5, UGP2, SH3YL1, TMED9, DDIT4, NBEA, MFAP4, PIN1, MFAP5, ANXA4, PIK3C2B, CD200, ANKRD10, RNASET2, SIX2, REV3L, ALDH2,
DDX3Y, EFHC1, KRT15, EIF1AY, CAPRIN2, PEG10, ETV1, CYB561, SUPV3L1, RARRES2, EPS8, TBL1X, SIX1, HEY1, CDKN1B, INAVA, DDX10, TMEM45A, C1QA, THBS2, FBLN2, USO1, DMTF1, PIM1, DCPS,
PLCG2, SCGB1A1, A2M, ATP6V1D, PFKL, ZSCAN18, GNAS, GAS2, CD8A, VEGFA, NOTCH1, TOX, PROM1, SH3TC1, ACTG2, PDGFD, STEAP3, RRBP1, OLFML2B, KRT19, EIF5A, OXTR, SYT11, GPX2, TESC,
FAM114A1, FGFR1, SPATA7, CHIC2, ZNF83, MGP, IGFBP1, AKR1C1, DENND1B, CHMP4A, VASH2, RUFY3, SEMA4C, SYT17, AKR1B10, BARD1, SLC25A6, POU2AF1, LBH, LPCAT1, SLC6A8, WDTC1, IGFBP5, COL9A3, PCP4,
CXCL13, TXNDC9, DCLK1, CLDN10, ASPN, PYGB, BLNK, HEBP1, CP, FAM110B, BTBD3, FBXL12, SLC2A10, ATP10D, TNFRSF17, BPGM, GUCY1A1, SDC4, CXCL9, CAMK2N1, RAP2A, LAMA2, TOMM70, MUC5AC, FXYD2,
SLC6A14, THSD7A, FAM53B, RBPJ, USP9Y, L1TD1, CPT1A, NCOA2, IGF1, GPX3, TMEM135, MAP3K8, SMPDL3A, BAX, TMEM131L, P2RY14, CNOT4, BBOF1, FBLN1, ARMCX1, CHST12, RAB40B, INHBB, XYLT1, SASH1,
ATP9A, PWP1, RAD23B, DPYSL2, INHBE, PCOLCE2, TSPAN13, RAB20, TCF7L1, GABRP, FOXG1, BHMT2, MGLL, ISOC2, ANXA6, AKR1C3, C1QB, MS4A1, JCHAIN, RBPMS, CREB1, ISLR, RPS4Y1, CYTH2, FGG,
PDZD2, RNF115, PLK1, CD72, CRABP1, CNOT2, CA12, CXCL12, CLEC3B, MBP, SDC1, MTCL1, TMT1A, KDM5D, AKR1C2, SLPI, ALCAM, KYNU, PPP2R5C, RBM47, GEM, RND3, ACKR3, STK39, LITAF,
TLE1, PPOX, SMAD3, CD163, HLA-DQA1, PTN, DEFB1, COL14A1, VCAM1, RAP1GAP, SNX7, SLIT2, CHFR, EML1, UBE2S, ZC2HC1A, GOLGA5, DYNLL1, DHDDS, SELENOP, MCOLN1, EIF2AK3, TAF15, CLIC2, GPNMB,
TRAF4, ERBB2, KRT23, GAL, LPIN1, ITIH5, SOX11, QTRT1, MT1X, IMPA2, SLC39A14, CORO1A, BCL11A, NUCKS1, CHRDL1, HLA-DPB1, APEX1, VPS41

Down-regulated or lower (246):
CBX1, KRT20, CHRM3, PIR, ELOVL5, TKTL1, NFATC3, PMP22, SLC7A7, MSN, NRGN, PSIP1, TUBA4A, BHLHE41, IFRD2, SPON1, TFRC, SLC4A4, ALG8, CD52, KLK11, LRRN3, CYBRD1, POLR2L, TOB1,
RNASE2, PPBP, DSP, DAAM2, RNF141, CCK, HMGCS1, SMC1A, CTSZ, EMC7, FAM107A, CALR, ARHGEF3, MCUR1, GREM1, GMPR, SLC1A3, CXCL8, GGT1, PLA2G7, DOK5, IFIT1, ZBTB18, ACE2, MMP12,
VCAN, ITPRID2, SORD, F2R, BEX1, CEACAM6, FASN, LTF, CA11, NR4A2, FLNA, NME4, AQP4, EMP3, PGGHG, HOXB7, VIM, MSMO1, SGK1, DHCR24, ITGB3, LRRC59, SH3GL2, ABCC4, RGS1,
NID1, CPB1, IFIT3, FADS1, B2M, APOC1, ZNF106, CD320, MAPKAPK5, LGALS1, COL5A2, TGFB1, SST, HEPH, CIAPIN1, GJA1, ALOX5AP, TM4SF20, SERPINE2, TPM4, NNMT, MOK, SRGN, DEFA6, BASP1,
GAD1, CACYBP, TNNT1, ACLY, PYGM, ARPP19, PDZK1, ENC1, DEFA5, LYPD1, SVIL, TBC1D4, AMACR, CLC, MAP7, KLK6, CHD7, MRPS7, MEIS2, ENO3, ARHGAP29, CDC42EP4, PAK1, CAP2, RPL14,
ELANE, KDM6A, TNFSF10, FBP1, DENND5A, TMEM164, SLC5A6, SLC7A11, ENG, PRAME, CLIC5, TSPAN6, SLC39A4, TMEM14B, TSPAN4, POLE3, BST1, NEFH, THBS1, BST2, CENPE, BPI, RAB11A, ABLIM1, PIK3CB,
SI, RIN2, TOMM20, REG3A, PF4, EGR3, SAR1A, MMP3, SLC44A4, GNG12, TDP2, CD83, HOXB2, WLS, AZU1, ETNPPL, ATP1A2, CPS1, APOB, PUDP, NSG1, RNASE3, VPS28, EDNRB, GPM6A,
SRC, MYBPC1, TIMP1, NAT1, GALNT7, NQO2, NRN1, IRS2, RGCC, SLC1A1, LEF1, PLSCR4, PSTPIP2, TNC, PTRH2, ADAM10, LMCD1, ERBB4, KRT17, RASIP1, FHOD1, CEACAM1, MICAL2, IPO13, CLEC11A,
GOLT1B, RGS2, TCEAL9, FADS2, CLNS1A, TSPAN8, TLR4, FLOT1, OAS3, TYMP, NTS, HMG20B, LY6E, PARVB, SLC2A3, FASTKD5, MBOAT7, CYP51A1, SIRPA, ASNSD1, EIF3M, SLC75A1, JMJD6, SLC2A5, AGT,
CA3, FABP1, COL4A5, IL13RA1, SCD, SCGB1D2, DPEP1, WIF1, P4HA1, CFB, DNAJA1, GMFG, REG1A, RGS4, TM4SF1, PLXNB1, LAPTM4B, WNT5A, CXADR, TLK2, PLAT
